Gene set: Salicylic Acid-223 mg/kg in Corn Oil-Rat-Liver-3d
Species: Rattus norvegicus
Database: Enrichr library DrugMatrix
Set type: genes differentially expressed in rat or human cells and tissues after a compound
Resource: https://ntp.niehs.nih.gov/drugmatrix/

Up-regulated or higher (302):
A2m, Abcb6, Acaa2, Acadvl, Acox2, Acsl4, Actl6a, Adtrp, Afg3l2, Ahcy, Aifm1, Akr1a1, Alb, Aldh3a2, Ammecr1l, Ankmy2, Anxa1, Apcs, Atp5mc2, Atp5mc3, Atp6ap2, Atp6v1c1, Atp6v1h, Baat, Babam2,
Bola1, Bri3, Bzw1, C13h1orf115, C17h6orf62-ps1, C18h18orf32, C1h11orf58, C1h9orf85, C4bpa, C4bpb, C5l1, C9, Cavin3, Cbr4, Ccdc126, Cd302, Cdc50a, Cdipt, Cdo1, Cdv3l1, Cenatac, Cfi, Cib2, Cisd1, Clk4,
Clns1a, Clu, Cmbl, Cmc1, Cmpk1, Cnot9, Cope, Cops4, Cops9, Cox14, Cox5a, Cp, Cpb2, Cpq, Cpt1a, Cstb, Ctsl, Cxcl1, Cxcl9, Cyp2a2, Cyp2c11, Cyp2c22, Cyp2e1, Cyp3a18, Cyp51,
Ddc, Degs1, Dlc1, Dmac1, Dnajb9, Dnajc15, Uox, Dnpep, Dpagt1, Dsp, Dus1l, Dync1li2, Echdc2, Ehhadh, Eif2s1, Eif5, Emc10, Emc3, Enpp2, Erlin1, Etf1, Ethe1, Fahd2a, Fbxw5, Fcna,
Fem1b, Fgf9, Fmo5, Ftcd, Furin, G3bp2, Gbe1, Gc, Gnmt, Grpel1, Gusb, Haao, Hadh, Hadhb, Hao2, Herpud1, Hprt1, Hrg, HSD3B, Hsd3b7, Hspa8, Isca2, Itih3, Itpa, Jade1,
Jagn1, Jtb, Kat2b, Kgd4, Khk, Pnp, Lamp1, Laptm4b, Ldha, Ldhal1, Lmbrd1, LOC120101643, LOC679725, Lrp1, Macroh2a1, Map2k5, Mat1a, Mat2b, Mbl1, Mcee, Mgat4b, Mrpl15, Mrpl16, Mrpl17, Mrpl28,
Mrpl9, Mrps16, Mrps23, Mrps33, Mrps7, Msrb1, Mtch2, Nap1l4, Naxd, Ndufa10l1, Ndufa5, Ndufb11, Ndufb8, Ndufs7, Nedd8, Nek7, Nfe2l2, Cbfb, Nipsnap1, Nme1, Npc2, Npm1, Nr1h4, Nr1i2, Nrbp2,
Nufip1, Orm1, Osbpl9, Pah, Parl, Pbld1, Pccb, Pet100, Pex39, Pfdn1, Pfkfb1, Phb2, Phpt1, Pitpnb, Pkp2, Plrg1, Pmpca, Pnpla2, Polg2, Polr2g, Ppa1, Prdx4, Prkar2a, Prkd3, Prodh2,
Psma6, Psmb3, Psmb7, Psmc2, Psme1, Pttg1ip, Puf60, Pum3, Pxmp4, Qprt, Rab11a, Rab17, Rab29, Rarres2, Rbp1, Rbpms2, Rcl1, Rdh10, Rdh16, Retreg1, RGD1561181, Rnf10, Rnpep, Rpl10, Rpl12,
Rpp14, Rps15, Rps19, Rps6, Rraga, S100a16, Sar1b, Scp2, Sdhb, Sds, Selenof, Selenop, Selenow, Sephs2, Serp1, Serpina10, Serpina11, Serpina3c, Serpina3n, Serpind1, Serping1, Sf3b2, Shmt2, Slc22a18, Slc22a7,
Slc2a2, Slc37a4, Slco2b1, Smim14, Smim7, Snx5, Spp2, Srd5a1, Stap2, Stat3, Sumo3, Tbca, Tbce, Tcp1, Timm10, Timm13, Timm21, Timm23, Timm8a1, Tmed7, Tmem126a, Tmem14c, Tmem176a, Tmem223, Tmem256,
Tmem50a, Tnfrsf9, Tprg1l, Tsen15, Tspan12, Txn1, Txnip, Tyrobp, Uba2, Ube2b, Ugdh, Unc50, Upb1, Uqcc2, Urah, Urod, Use1, Uso1, Usp3, Usp38, Vdac2, Vps29, Vtn, Wdr12, Yipf1,
Yrdc, Zfp260

Down-regulated or lower (298):
Aadat, Abcb11, Abcc6, Abi1, Acaa1b, Acly, Acox1, Acsl1, Acss2, Acta2, Adh1c, Adh4, Adhfe1, Adipor2, Adora3, Auh, Akr1d1, Akr7a3, Aldh6a1, Amacr, Amfr, Ang, Aox1, Apoa1, Apoa2,
Apoa5, Apoc1, Apoe, Arf4, Arf5, Arhgef19, Arl8b, As3mt, Asgr1, Asgr2, Asic3, Tat, Atf3, Atp5f1a, Atp5f1c, Atp5f1d, Atp5mc1, Atp5mf, Avpr1a, Azgp1, Bach1, Banf1, Bckdhb, Bkgd, Btg2,
C10h5orf15, C1qb, C3, Ca3, Canx, Carhsp1, Cd74, Cdh1, Cdip1, Cebpa, Ces1c, Ces1e, Cfl1, Chpt1, Clpx, Clta, Cnot10, Comt, Copz1, Coq10a, Cr1l, Creg1, Creld2, Crot, Csrp1,
Cth, Ctsc, Cxcl12, Cyb5a, Cyp1a2, Cyp3a23-3a1, Cyp4f6, Decr1, Dgat2, Dhrs3, Dnajc3, Dohh, Dpys, Dynll1, Echs1, Eci3, Eef1b2, Ei24, Ephx1, Esd, Etfb, F5, Fabp1, Fabp7, Fads1,
Fads2, Fah, Fam162a, Fbp1, Fbxo9, Fetub, Fgb, Fos, Fth1, Fyttd1, G0s2, G6pc1, Gabarap, Gadd45a, Gamt, Gck, Gckr, Gclc, Gclm, Gdi2, Ghdc, Gjb1, Gk, Glod5, Glul,
Gnpnat1, Grhpr, Gsta2, Gstm1, Gsta3, Gstt3, Hal, Hdip1, Hibadh, Hmga2, Hmgn1, Hp, Hsbp1, Hsd17b10, Hsd17b6, Hspa5, Ibsp, Icam1, Id2, Id3, Idi1, Ier2, Inhbe, Insig2, Jun, Kank1,
Katnbl1, Kcna2, Kdelr2, Lamp2, Lamtor2, Lgals8, Lipc, LOC120102456, LOC364802, LOC685548, Lypla1, Mal2, Manf, Mgat3, Mgmt, Mgst1, Mif, Mrpl18, Mrpl27, Mrpl41, Mrpl43, Mrps30, Mrps5, Msmo1, Mtarc1,
Mtarc2, Mvd, Myh9, Ndufa3, Ndufb10, Ndufb5, Ndufb7, Ndufv2, Ninj1, Nipsnap3a, Nlgn2, Nme2, Nrep, Nsdhl, Oaf, Osgin1, Otc, P4hb, Pabir1, Pacc1, Park7, Pcbp1, Pck1, Pdia3, Pdia4,
Pdia5, Pecr, Perp, Pgam1, Pgap6, Pgk1, Pgrmc1, Pgrmc2, Phlda3, Pigr, Plg, Plpp3, Pmvk, Pnrc1, Pon1, Pon2, Popdc2, Ppp1r3c, Ppp4r1, Ppp4r3a, Prdx1, Proc, Prph, Psma4, Pts,
Pxmp2, Pyroxd2, Rad23b, Raly, Ran, Rbbp7, Rcbtb2, Reep6, RGD1565157, Rida, Rnase4, Rnaset2, Rpl10a, Rpl29, Rpl32, Rpl39, Rpl6, Rps11, Rps17, Rps3a, Rps8, Rpsa, Sccpdh, Sdc2, Sec11a,
Selenbp1, Serpina3m, Sert1, Sigmar1, Slc10a1, Slc25a25, Slc27a2, Smad5, Snrnp25, Sod1, Sparc, St3gal6, Stac3, Stard10, Suclg1, Sult1a1, SULT1C1, Sult2a1, Swi5, Tacr1, Tfrc, Tln2, Tm4sf4, Tmbim6, Tmed2,
Tmed9, Tmem150a, Tpcn1, Tpd52l2, Tpsb2, Tpt1, Tsc22d1, Tsku, Tst, Ttc1, Tuba1b, Tubb4b, Ugp2, Uqcrh, Vegfa, Vps51, Vrk3, Wsb2, Ybx1, Zdhhc16, Zfp36, Zfp36l1
